Gene set: Rna-Seq Analysis Cfpac-1-Sinc Cfpac-1-Siube2C GSE137172 1
Species: Mus musculus
Database: Enrichr library RNAseq Automatic GEO Signatures Mouse
Study: GSE137172
Set type: genes differentially expressed between conditions of a GEO RNA-seq study

Up-regulated or higher (250):
Niban2, Tuba1c, Rpl22, Vdac2, Gm4870, Pxn, Rps3, Tle3, Atp11c, Top2a, Gm4366, Ano2, Ugp2, Eef1b2, Tjp1, Gm13669, Ccnb2, Baz2a, Gm16459, Scara3, Rab30, Slc2a1, Kdm1a, Tram1, Gm7424,
Dek, Cnot1, Cdk2, Gm7067, Lmnb1, Gm9083, Gm10167, Ptma, Cip2a, Kif20a, Krt8, Ldha-ps, Ppp2r5e, Ruvbl2, Fscn1, Efna1, Hnrnpab, Bhlhe40, Gm11854, Mlec, Fus, Mcm5, Pip5k1a, Lsm3, Gm9531,
Serbp1, Paics, Tanc2, Nt5dc2, Myc, Nup153, Tubb4b-ps1, Racgap1, Gm8292, Nherf1, Ube2z, Gm17383, Pbk, Rrm1, Gm10052, Cyfip1, Lamb1, Dab2, Rock2, Egfr, Nup160, Iqgap3, Gm37116, Cks1b, Got2,
Szrd1, Mcm2, Npm1, Eef1a1, Mybl2, Bub1, Kif4, Gm11814, Ckb, Selenoi, Pola1, Eif3c, Eif5a, Ube2s, Mcm4, Gm13408, Ccnd3, Oxsr1, Hif1a, Mcam, Zranb1, Ncoa6, Ell2, Elf3, Nasp,
Gm4617, Tuba1b, Pdlim5, Nup58, Prc1, Krt7, Ammecr1, Prr5l, Vim, Ppp6r3, Mcm7, Taf15, Smc4, Trip13, Raver1, Gm7856, Melk, Shcbp1, Ncapg, Eef2, Kif2c, Elac2, Ahnak, Tubb5, Gm5643,
Tbl1xr1, Nucleolin, Aurka, Ddit4, Tmpo, Ncaph, Fen1, Tagln2, Mitf, Pcna-ps2, Cct3, Rpl10a-ps1, Lypla1, Ilf2, Ipo7, Ybx3, Gm12461, H2ax, Ncapd2, Gm5835, Hmga1, Arl6ip5, Pkm, Ssrp1, Cct3-ps1,
Rpl13a, Dhx15, Atn1, Pttg1, Hipk3, Rps12-ps24, Stk26, Atp2a2, Diaph3, Rhobtb2, R3hdm1, Egln1, Hnrnpul1, Gcsh, Cdc20, Arl6ip1, RP23-419K14.11, Ect2, Gm8823, Picalm, Tyms, Eif4ebp1, Hmgb2, Csrp1, Ccnd1,
Atad2, Smg7, Pa2g4, Rpl7-ps9, Gm12390, Gm12643, Gm12912, Cmc2, Tob1, Dtl, Gm14046, Gm14676, Blm, Sptbn1, Hnrnpd, Kif23, Gm13176, Hnrnpa2b1, Rnf38, Rpl5-ps2, Tmem237, Gm8730, Ccna2, Tcf12, Cfl2,
Gnai2, Gm13194, Ipo5, Ss18, Iqgap1, Gm12479, Plxnb2, Gm12503, Cenpf, Sack1d, Slc7a6, Cks2, Srpk1, Cited2, Gm5851, Anln, Rpl7a-ps12, Ybx1, Rpl30, Foxm1, Hnrnpf, U2af2, Gm12387, Nfyc, Gm14776,
Rack1, Krt79, Papola, Odf2, Hnrnpa1, Tpx2, Colgalt1, Gm15653, Plk1, Nfib, Flnb, Gm15159, H2az1, Hnrnph1, Rmnd5a, Myof, Mthfd2, Kdelr2, Ckap5, Krt18, Tmppe, Rad23b, Kif18b, Hipk1, Rrm2

Down-regulated or lower (250):
Map2, Tpm4, Srxn1, Mgat5b, Hnrnph2, Ppargc1a, Id3, Clcn5, Klhl15, Wbp2, Dock4, Rfx3, Pbx2, Fam234a, Ankrd52, Mcrip1, Cltc, Plcl2, Pgd, Ubr3, Plxna1, Oaz2, Lama1, Prkar1a, Lrrc41,
Erlin2, Man1a2, Sqstm1, Bbc3, Tmem87b, Fndc3a, Porcn, Pld3, Lpp, Atxn7l3, Ezh1, Tmem106b, Zw10, Ccser2, Pcbp4, Rragb, Ube3a, Tm9sf1, Idh3a, Mvp, Wnt5a, Mdm2, B4galt1, Rnasek, Slc72a1,
Mbd5, Nars1, Crebl2, Exoc4, Adgrl1, Pomgnt1, Dusp3, Nlk, Cemip2, Rnf14, Ptprm, Zfp622, Crebrf, Etfdh, Cux1, Mfsd1, Emc3, Kidins220, Rad23a, Gripap1, Bmp2, Shtn1, Gpc1, Setd7, Ints3,
Anxa6, Timp3, Nipsnap2, Cttn, Meox1, Calcoco1, Akr1c6, Mbtps1, Akr1c20, Cdkn1a, Rabgap1, BC004004, Gtf3c3, Ddx5, Fam199x, Mef2d, Tsg101, Zfp664, Stk39, Gclm, Vps53, Fbxo22, Slc25a1, Lrp10, Bltp1,
Galnt13, Azin1, Sh3bgrl3, Rit1, Creld1, M6pr, Gmpr2, Igf2r, G3bp2, Gnpda1, Actc1, Vps41, Dnajc6, Akirin1, Kremen1, Pcdh9, Fra10ac1, Grina, Polr3gl, Atp6v0a1, Slc33a1, Gm5884, Sat1, Atf5, Atp6v1g1,
Lgr4, Prmt6, Polr1f, Hspa1b, Dner, Cpeb2, Npr1, Dusp2, Me1, Cldn12, Stim1, Rdx, Tsc22d1, Cdk16, Bicd2, Rnf11, Atp6v1c1, Ppp3cb, Kdm7a, Immp2l, Tmem8b, Api5, Ece1, Depdc5, Tspan17,
Cd2ap, Vps39, Apoo-ps, Habp4, C1galt1c1, Dcaf6, Prpf40b, Rabggta, Dazap2, Bmpr2, Dmap1, Rab4b, Slc44a1, Fnbp1, Slc7a11, Nbea, Pgrmc2, 4833439L19Rik, Slc35a5, Itfg1, Alkbh6, Prmt2, Mknk2, Gdi1, Grik2,
Spag9, Nacc2, Becn1, Nus1, Manf, Lamb2, Dock1, Zbtb4, AU040320, Pfkm, Abcc5, Smpd1, Hectd1, Spata20, Furin, Glrb, Myo9a, Aco2, Abcc2, Nsf, Fbxl17, Trappc1, Itgav, Camta2, Ptpra,
Pafah1b1, Pde8a, Smad2, Acta2, Vamp2, Chmp1b, Hps1, Trim16, Stx12, Fam3c, Cdc50a, Bag1, Calr, Htatip2, Shc1, Cdh12, Rab6b, Khnyn, Ncstn, Gm6308, Klhl9, Cmas, Clcn3, Dynll2, Hspa5,
Ganab, Myo5a, Slc25a13, Gba1, Ndufs2, Lmo4, Tmx3, Lancl1, Gdap1, Atp6v0e, Map1b, Jade2, Edem3, Id2, Tfe3, Fbn1, Ctif, Sema3c, Pir, Hecw1, Prkar2a, Atp6v1h, Etfrf1, Zdhhc16, Tbc1d13
